# CPC001 HA1E 24H-taxol-10.0

Organism: Homo sapiens
Source: Enrichr library LINCS L1000 Chem Pert
Set type: genes differentially expressed after treatment with a drug or compound
Resource: https://clue.io/

Up-regulated or higher (112):
- ABCA6 (ATP binding cassette subfamily A member 6)
- ACAA2 (acetyl-CoA acyltransferase 2)
- ACTL7A (actin like 7A)
- ADAM12 (ADAM metallopeptidase domain 12)
- ADAM23 (ADAM metallopeptidase domain 23)
- AHCYL2 (adenosylhomocysteinase like 2)
- ALG12 (ALG12 alpha-1,6-mannosyltransferase)
- ALOX5AP (arachidonate 5-lipoxygenase activating protein)
- ALX3 (ALX homeobox 3)
- ANO2 (anoctamin 2)
- APMAP (adipocyte plasma membrane associated protein)
- APOE (apolipoprotein E)
- BAG3 (BAG cochaperone 3)
- BAHCC1 (BAH domain and coiled-coil containing 1)
- BAX (BCL2 associated X, apoptosis regulator)
- BCL2L10 (BCL2 like 10)
- BCL7C (BAF chromatin remodeling complex subunit BCL7C)
- BDH2 (3-hydroxybutyrate dehydrogenase 2)
- BRD3OS (BRD3 opposite strand)
- C1orf116 (chromosome 1 open reading frame 116)
- C2orf68 (chromosome 2 open reading frame 68)
- CA4 (carbonic anhydrase 4)
- CCDC144A (coiled-coil domain containing 144A)
- CCND2 (cyclin D2)
- CD44 (CD44 molecule (IN blood group))
- CDC14B (cell division cycle 14B)
- CEP104 (centrosomal protein 104)
- CGGBP1 (CGG triplet repeat binding protein 1)
- CHAC1 (ChaC glutathione specific gamma-glutamylcyclotransferase 1)
- CHPF2 (chondroitin polymerizing factor 2)
- CLASP2 (cytoplasmic linker associated protein 2)
- CTSE (cathepsin E)
- DDX27 (DEAD-box helicase 27)
- DKFZP434A062 (uncharacterized LOC26102)
- DTNB (dystrobrevin beta)
- DVL1 (dishevelled segment polarity protein 1)
- DYSF (dysferlin)
- EI24 (EI24 autophagy associated transmembrane protein)
- EIF2B3 (eukaryotic translation initiation factor 2B subunit gamma)
- ELF5 (E74 like ETS transcription factor 5)
- EN1 (engrailed homeobox 1)
- ENPP1 (ectonucleotide pyrophosphatase/phosphodiesterase 1)
- EPHA3 (EPH receptor A3)
- EPHX2 (epoxide hydrolase 2)
- ETS1 (ETS proto-oncogene 1, transcription factor)
- FAM153A (family with sequence similarity 153 member A)
- FBLN1 (fibulin 1)
- FHL1 (four and a half LIM domains 1)
- FKBP1A (FKBP prolyl isomerase 1A)
- GABRR2 (gamma-aminobutyric acid type A receptor subunit rho2)
- GAL (galanin and GMAP prepropeptide)
- GTF3C2 (general transcription factor IIIC subunit 2)
- HDAC6 (histone deacetylase 6)
- HFE (homeostatic iron regulator)
- HLA-DRA (major histocompatibility complex, class II, DR alpha)
- IDS (iduronate 2-sulfatase)
- IGHMBP2 (immunoglobulin mu DNA binding protein 2)
- ILK (integrin linked kinase)
- IMPG1 (interphotoreceptor matrix proteoglycan 1)
- INKA2 (inka box actin regulator 2)
- INVS (inversin)
- ITCH (itchy E3 ubiquitin protein ligase)
- ITGA2B (integrin subunit alpha 2b)
- IVD (isovaleryl-CoA dehydrogenase)
- KIF22 (kinesin family member 22)
- LDLRAP1 (low density lipoprotein receptor adaptor protein 1)
- LIMK1 (LIM domain kinase 1)
- LIN7A (lin-7 cell polarity scaffold A)
- MAB21L1 (mab-21 like 1)
- MAP7D1 (MAP7 domain containing 1)
- MARS1 (methionyl-tRNA synthetase 1)
- MLEC (malectin)
- MRPL15 (mitochondrial ribosomal protein L15)
- NPEPL1 (aminopeptidase like 1)
- NR0B1 (nuclear receptor subfamily 0 group B member 1)
- NR0B2 (nuclear receptor subfamily 0 group B member 2)
- NR3C1 (nuclear receptor subfamily 3 group C member 1)
- NRF1 (nuclear respiratory factor 1)
- NTRK2 (neurotrophic receptor tyrosine kinase 2)
- ODR4 (odr-4 GPCR localization factor homolog)
- P4HA2 (prolyl 4-hydroxylase subunit alpha 2)
- PCNA (proliferating cell nuclear antigen)
- PDE4DIP (phosphodiesterase 4D interacting protein)
- PKLR (pyruvate kinase L/R)
- PLPBP (pyridoxal phosphate binding protein)
- PMEPA1 (prostate transmembrane protein, androgen induced 1)
- PRAF2 (PRA1 domain family member 2)
- PRPF18 (pre-mRNA processing factor 18)
- PSMD10 (proteasome 26S subunit, non-ATPase 10)
- PTK2B (protein tyrosine kinase 2 beta)
- RAD50 (RAD50 double strand break repair protein)
- REEP4 (receptor accessory protein 4)
- RPA1 (replication protein A1)
- RREB1 (ras responsive element binding protein 1)
- RUVBL1 (RuvB like AAA ATPase 1)
- SEC63 (SEC63 protein translocation regulator)
- SH3BP5 (SH3 domain binding protein 5)
- SMC1A (structural maintenance of chromosomes 1A)
- SZRD1 (SUZ RNA binding domain containing 1)
- TAF1A (TATA-box binding protein associated factor, RNA polymerase I subunit A)
- TBC1D1 (TBC1 domain family member 1)
- TEAD3 (TEA domain transcription factor 3)
- TJAP1 (tight junction associated protein 1)
- TMEM230 (transmembrane protein 230)
- TMEM62 (transmembrane protein 62)
- TNFAIP8 (TNF alpha induced protein 8)
- TRAPPC2 (trafficking protein particle complex subunit 2)
- WSB2 (WD repeat and SOCS box containing 2)
- YME1L1 (YME1 like 1 ATPase)
- ZNF329 (zinc finger protein 329)
- ZNF451 (zinc finger protein 451)
- ZSCAN2 (zinc finger and SCAN domain containing 2)

Down-regulated or lower (116):
CSNK2A1 ITPR1 TRAM2 ISL1 EHD3 CREM CHRD CD320 L1CAM DZIP1 CCDC59 CYLD CA12 DEPDC5 NOTCH1 CD6 HLF DCK L1TD1 CXCL9 APC2 CDKL3 ASMT CBFA2T2 EP400
DAAM2 BCLAF1 CDK2AP1 PTGDR DSG2 CMKLR1 C11orf71 ARHGAP28 GULP1 ASIC2 CERS6 EPHA3 AMZ2 CCNC CENPN CDKN1A NMT1 NT5DC2 BAZ2A EDA CCDC25 BTBD7 CEP135 DECR1 TSPAN3
AK2 STK10 ATP2A3 STIMATE AMT DLGAP1 NAV2 CSGALNACT2 EPB41L1 HLA-DQB2 AKT1 CHML CDKN2D ABCB6 ADCY2 IQGAP1 CDC42EP1 SQOR DHRS9 CD3G BATF STAMBP H4C4 BUB1 DTNA
PPIL2 CNOT8 TACC2 CUEDC1 FFAR2 DNAJC6 DLGAP4 ACTG1 CCL11 ARFGEF1 ACRV1 CDC14A REX1BD ATXN7L1 APC CALM1 COQ8A PRCP MCUR1 CRHR1 PTGES GUCY1A2 GADD45B FNDC4 MAPKAPK2
DHX9 HSPB1 KLF3-AS1 RGS2 MAGEB2 BCL7A NAXD CYP1A1 GAPDH CSTF2T AKAP13 HAVCR1 BAHD1 CEP85 HBS1L COPZ2
